BC-02-WF67_10uM
Homo sapiens, Harmonizome dataset NIBR DRUG-seq U2OS MoA Box Gene Expression Profiles

Dose=10uM, Dilazep, Adenosine Reuptake Inhibitor targeting SLC29A1, SLC29A2 (Novartis, 3074)

Link: https://pubchem.ncbi.nlm.nih.gov/compound/3074
Set type: drug perturbation
Association: gene-drug perturbation associations by differential expression of gene following drug perturbation
Measurement: gene expression by RNA-seq

Increased expression (70):
KISS1, MT2A, TIMP1, TGM2, HMGA1, ATP6V0B, NNMT, NPC2, MFSD2B, HDAC5, ARPC1B, SCD, IL18, DHCR7, FDFT1, MYL2, VGF, FDPS, HRNR, CD63, CD59, CTSB, RPL28, FASN, SAA2,
ITGB5, MVP, RPL7A, SH3D19, SQSTM1, MORF4L2, ERG28, MVD, SOAT2, ITM2C, DCXR, MSMO1, RPL31, MMP9, DHCR24, JPT1, RPS3, TM4SF1, MFGE8, PSMA7, RPS9, CLPTM1L, PHC2, DEPP1, AUP1,
FADS2, RHOG, EEF1D, PSMB3, FST, RHOC, MICA, RPL15, MS4A15, MYL12A, PTP4A3, ITGA3, ALPL, DHRS2, TMEM97, KRT18, PMEPA1, RPS11, HMGCS1, GRINA

Decreased expression (35):
KRT75, TUBB, CNN1, EDN2, EEF1A2, PDLIM1, STRA6, POTEF, TAGLN, FOXS1, IGFBP6, HSPB1, GSTM4, TPM1, KRT17, SERPINH1, HSD17B10, NPPB, NF2, RHOB, MMP24, CCDC167, COL16A1, S100A10, GLIPR2,
CALB2, RBM14-RBM4, MAB21L4, PHGDH, SDC1, SPARC, SNAPC1, CRABP2, S100A2, ASIC1
